# CPC013 HT29 6H-BRD-K49865102-10.0

Organism: Homo sapiens
Source: Enrichr library LINCS L1000 Chem Pert
Set type: genes differentially expressed after treatment with a drug or compound
Resource: https://clue.io/

Up-regulated or higher (30):
- DLGAP2 (DLG associated protein 2)
- SKIC2 (SKI2 subunit of superkiller complex)
- FBXO24 (F-box protein 24)
- DHRS12 (dehydrogenase/reductase 12)
- FSHR (follicle stimulating hormone receptor)
- PKP3 (plakophilin 3)
- CASKIN2 (CASK interacting protein 2)
- TADA3 (transcriptional adaptor 3)
- APLNR (apelin receptor)
- APRT (adenine phosphoribosyltransferase)
- CREBBP (CREB binding lysine acetyltransferase)
- ADH5 (alcohol dehydrogenase 5 (class III), chi polypeptide)
- EBP (EBP cholestenol delta-isomerase)
- MPC2 (mitochondrial pyruvate carrier 2)
- DDB2 (damage specific DNA binding protein 2)
- CMPK1 (cytidine/uridine monophosphate kinase 1)
- FZR1 (fizzy and cell division cycle 20 related 1)
- TG (thyroglobulin)
- ATP6V0E1 (ATPase H+ transporting V0 subunit e1)
- MELK (maternal embryonic leucine zipper kinase)
- GFPT1 (glutamine--fructose-6-phosphate transaminase 1)
- CALM1 (calmodulin 1)
- ICAM3 (intercellular adhesion molecule 3)
- DRD1 (dopamine receptor D1)
- TFDP1 (transcription factor Dp-1)
- ADSL (adenylosuccinate lyase)
- ERG28 (ergosterol biosynthesis 28 homolog)
- CDC14B (cell division cycle 14B)
- PTK2B (protein tyrosine kinase 2 beta)
- AFM (afamin)

Down-regulated or lower (47):
BAHCC1, CDC14B, AURKA, HNRNPAB, GABRE, COBLL1, FPGT, SH3BP5, NOS3, IL4R, BHLHE40, PPP1CA, HDAC6, ASIC2, NIPSNAP1, EDA, LINC01565, GNA11, MSH6, CA4, GRM2, CPNE6, CHMP6, APOC1, MRPL19,
TNIP1, CLDN7, ATP2B1, CARMIL1, FAM149B1, DPP6, CDC40, URI1, HLA-DRA, AMACR, EIF4E2, DDIT4, TCERG1, ALX3, SMNDC1, JPT2, FAM153A, NALF1, CTBP2, ARHGAP35, BCR, HGFAC
